Organism: Homo sapiens
Source: Harmonizome dataset NIBR DRUG-seq U2OS MoA Box Gene Expression Profiles
Set type: drug perturbation
Association: gene-drug perturbation associations by differential expression of gene following drug perturbation
Measurement: gene expression by RNA-seq

Increased expression (48):
RPL35, RPL37, C19orf33, MT1E, CLPTM1L, ERVW-1, RPLP2, TMSB10, NPC2, RPL32, RPL28, C5orf46, NNMT, SERF2, RPL15, TIMP1, GPX4, RPL31, RPL11, ITGB5, HDAC5, RPL4, RPL19, C12orf57, MRPL13,
RPS6, RPL26, MT2A, IL18, MT1H, IFI27L2, RPL13A, RPA3, SMIM29, HRNR, RPL29, RPL23, TMEM256, PMEPA1, RPL18A, SSR3, RPS11, SELENOW, RPS8, BLOC1S1, RSL24D1, TGM2, PFDN5

Decreased expression (61):
- DDIT4 (DNA damage inducible transcript 4)
- SCD (stearoyl-CoA desaturase)
- JPT1 (Jupiter microtubule associated homolog 1)
- KRT15 (keratin 15)
- EIF3I (eukaryotic translation initiation factor 3 subunit I)
- HNRNPA2B1 (heterogeneous nuclear ribonucleoprotein A2/B1)
- DHRS2 (dehydrogenase/reductase 2)
- CALB2 (calbindin 2)
- CHAC1 (ChaC glutathione specific gamma-glutamylcyclotransferase 1)
- KCNJ3 (potassium inwardly rectifying channel subfamily J member 3)
- LOC112694756 (uncharaterized LOC112694756)
- CD70 (CD70 molecule)
- CENPF (centromere protein F)
- YWHAQ (tyrosine 3-monooxygenase/tryptophan 5-monooxygenase activation protein theta)
- PHLDA1 (pleckstrin homology like domain family A member 1)
- TPI1 (triosephosphate isomerase 1)
- PHGDH (phosphoglycerate dehydrogenase)
- PGK1 (phosphoglycerate kinase 1)
- COQ9 (coenzyme Q9)
- XRCC6 (X-ray repair cross complementing 6)
- EIF2S1 (eukaryotic translation initiation factor 2 subunit alpha)
- MED6 (mediator complex subunit 6)
- UBE2C (ubiquitin conjugating enzyme E2 C)
- CCT7 (chaperonin containing TCP1 subunit 7)
- DEF8 (differentially expressed in FDCP 8 homolog)
- TMED9 (transmembrane p24 trafficking protein 9)
- AURKA (aurora kinase A)
- MED10 (mediator complex subunit 10)
- DNAJC5 (DnaJ heat shock protein family (Hsp40) member C5)
- KNOP1 (lysine rich nucleolar protein 1)
- HNRNPD (heterogeneous nuclear ribonucleoprotein D)
- CLTA (clathrin light chain A)
- SNRPC (small nuclear ribonucleoprotein polypeptide C)
- ELAVL1 (ELAV like RNA binding protein 1)
- MRPS2 (mitochondrial ribosomal protein S2)
- MYD88 (MYD88 innate immune signal transduction adaptor)
- HEXIM1 (HEXIM P-TEFb complex subunit 1)
- HAX1 (HCLS1 associated protein X-1)
- TFDP1 (transcription factor Dp-1)
- POLR1A (RNA polymerase I subunit A)
- TACC3 (transforming acidic coiled-coil containing protein 3)
- TRAIP (TRAF interacting protein)
- PSMD8 (proteasome 26S subunit, non-ATPase 8)
- KPNA2 (karyopherin subunit alpha 2)
- EIF3C (eukaryotic translation initiation factor 3 subunit C)
- LAPTM4B (lysosomal protein transmembrane 4 beta)
- TUBB4B (tubulin beta 4B class IVb)
- VCP (valosin containing protein)
- MAGEA12 (MAGE family member A12)
- CENPM (centromere protein M)
- PSMB5 (proteasome 20S subunit beta 5)
- VPS72 (vacuolar protein sorting 72 homolog)
- MAGED1 (MAGE family member D1)
- MTCH1 (mitochondrial carrier 1)
- TMSB4X (thymosin beta 4 X-linked)
- NEFL (neurofilament light chain)
- EDARADD (EDAR associated via death domain)
- AFG3L2 (AFG3 like matrix AAA peptidase subunit 2)
- LDHA (lactate dehydrogenase A)
- ANAPC7 (anaphase promoting complex subunit 7)
- SUMO2 (small ubiquitin like modifier 2)

Set: BC-15-EL49_1uM
Dose=1uM, 3-(4-Morpholin-4-ylthieno[3,2-d]pyrimidin-2-yl)phenol, Phosphatidylinositol 3-Kinase beta (PI3Kbeta) Inhibitors;Phosphatidylinositol 3-Kinase alpha (PI3Kalpha) Inhibitors targeting PIK3C2B (Novartis, 9901372)
Link: https://pubchem.ncbi.nlm.nih.gov/compound/9901372
